Organism: Homo sapiens
Source: Harmonizome dataset NIBR DRUG-seq U2OS MoA Box Gene Expression Profiles
Set type: drug perturbation
Association: gene-drug perturbation associations by differential expression of gene following drug perturbation
Measurement: gene expression by RNA-seq

Increased expression (7):
FTL, SELENOW, CCDC85B, RPS18, ATP5MC1, ERI3, PNLDC1

Decreased expression (2):
MAGED1, JPT1

Gene set: AA-84-PX05_10uM
Dose=10uM, 2-Methylsulfinyl-8-pentan-3-ylpyrido[2,3-d]pyrimidin-7-one (Novartis, 18374784)
Link: https://pubchem.ncbi.nlm.nih.gov/compound/18374784
